Organism: Homo sapiens
Source: Enrichr library LINCS L1000 Chem Pert
Set type: genes differentially expressed after treatment with a drug or compound
Resource: https://clue.io/

Up-regulated or higher (157):
AASS, ACSF2, ADCYAP1, ADH5, ADRA2A, ADRA2B, AGO2, AIMP2, AIRIM, AK2, AKR1B1, AMDHD2, ANGPTL2, ANP32A, AP2S1, APBB1, APOE, APOOL, AQP1, ARHGAP28, ARHGEF3, ARID5B, ARPC2, ASB4, ASB6,
ASMTL, ASRGL1, ATP11A, ATP2C1, ATP6V1C1, ATXN10, AVIL, BAHCC1, BAP1, BATF, BAZ2A, BBIP1, C11orf71, C1QA, C1QB, C2CD5, C5, CA12, CA14, CA4, CACNG4, CACNG5, CACYBP, CALM3, CARMIL1,
CBFA2T2, CCDC59, CCKAR, CCL25, CCR9, CD59, CDC40, CDH3, CEP76, CFH, CGGBP1, CHMP1B, CLPX, CMKLR1, COIL, COL8A2, COQ8A, CPD, CRBN, CTBP1, DCAF10, DDIT4, DGCR11, DKK3, DLGAP4,
DNAI2, DPM2, DPYSL3, DSG2, DUSP5, EDEM3, EGFR, EIF1AX, EMC7, ENTREP3, EPPK1, EPS8L1, ERAP1, ESR1, FAM149B1, FBXL12, FDFT1, FOXC2, FSCN1, FZD3, GABRA3, GABRB3, GCFC2, GMCL1, GPR107,
GPR22, GRIK1, GTF3C5, GULP1, HAS1, HEBP1, HEMK1, HLA-C, HLF, HLTF, HNF4G, HNRNPAB, HOMER2, HOXA1, HSD17B11, HSP90B1, HTR5A, INTS3, ITPR1, IVNS1ABP, JPT2, JUN, KIRREL1, KLHL21, LAP3,
MAP3K7, MNAT1, MPIG6B, NABP1, NALF1, NAXD, NFKBIA, NOTCH1, OR10H2, P4HA2, PAX4, PCGF2, PHGDH, PHKB, PLCE1, PPIL2, PRAF2, PRCP, PRKAG2, RAC2, REG1CP, SH3BP5, SORBS3, STUM, TCERG1,
TNK2, TRIM13, TSPAN3, UBE2C, UBQLN2, UTP14A, VAV3

Down-regulated or lower (22):
- ADK (adenosine kinase)
- ARHGAP15 (Rho GTPase activating protein 15)
- ATP5PO (ATP synthase peripheral stalk subunit OSCP)
- CCL22 (C-C motif chemokine ligand 22)
- CDC27 (cell division cycle 27)
- CHL1 (cell adhesion molecule L1 like)
- CLUL1 (clusterin like 1)
- COL1A1 (collagen type I alpha 1 chain)
- COPB2 (coat protein complex I subunit beta 2)
- CRYBB1 (crystallin beta B1)
- CSGALNACT2 (chondroitin sulfate N-acetylgalactosaminyltransferase 2)
- CTTN (cortactin)
- FUT6 (fucosyltransferase 6)
- GABPB1-IT1 (GABPB1 intronic transcript)
- GATA3 (GATA binding protein 3)
- GFPT1 (glutamine--fructose-6-phosphate transaminase 1)
- HROB (homologous recombination factor with OB-fold)
- MACF1 (microtubule actin crosslinking factor 1)
- MAPKAPK2 (MAPK activated protein kinase 2)
- PPIG (peptidylprolyl isomerase G)
- RECK (reversion inducing cysteine rich protein with kazal motifs)
- SKIC2 (SKI2 subunit of superkiller complex)

Gene set: CPC013 HT29 6H-BRD-K80786583-10.0
